# sotalol

Organism: Homo sapiens
Source: DSigDB
Evidence: expression signature from Connectivity Map microarrays

Down in HL60 cells (19):
- PTENP1 (phosphatase and tensin homolog pseudogene 1)
- NUCKS1 (nuclear casein kinase and cyclin dependent kinase substrate 1)
- ENO1 (enolase 1)
- WSB1 (WD repeat and SOCS box containing 1)
- MCL1 (MCL1 apoptosis regulator, BCL2 family member)
- PMCH (pro-melanin concentrating hormone)
- ANKRD12 (ankyrin repeat domain 12)
- PPIL2 (peptidylprolyl isomerase like 2)
- PRRC2C (proline rich coiled-coil 2C)
- EEF1D (eukaryotic translation elongation factor 1 delta)
- PGK1 (phosphoglycerate kinase 1)
- RPAIN (RPA interacting protein)
- MAGT1 (magnesium transporter 1)
- VDAC3 (voltage dependent anion channel 3)
- HSP90B1 (heat shock protein 90 beta family member 1)
- UTP18 (UTP18 small subunit processome component)
- SAP30 (Sin3A associated protein 30)
- EEF1E1 (eukaryotic translation elongation factor 1 epsilon 1)
- RHEB (Ras homolog, mTORC1 binding)

Up in PC3 cells (1):
APP
